Gene set: Gonadal White Adipose-Specific Med19 GSE150250 1
Species: Mus musculus
Database: Enrichr library RNAseq Automatic GEO Signatures Mouse
Study: GSE150250
Set type: genes differentially expressed between conditions of a GEO RNA-seq study

Up-regulated or higher (250):
Gdpd3, Pclaf, Sesn2, Zmiz1, Stk32a, Rell1, Gpr160, Hpcal4, Zfp329, Cdca3, Cfap100, Gpr156, Gm10476, Rab9b, Gpr135, Cd7, Gpr141b, Gtf2e2, Arhgap19, Gm14434, Gm10662, P2rx7, Gm8116, Cthrc1, Ces5a,
Rassf4, Stil, 4933427I04Rik, Knl1, Cenpi, Gen1, Gnpda1, Plk4, Gm9085, Fastkd5, Gm6211, Fsbp, Gm6286, Gm15481, Erc2, Cetn4, GM20699, E2f1, Cntnap2, Mybl2, Slc35e2, Ccdc18, Zc3hc1, Rffl, Cfap97d2,
Naip5, Col9a3, Ighv1-69, Arhgap33, Kif18b, Kif2c, Exog, Hr, Nostrin, Aurka, Zswim3, Cenpl, Ooep, Gm12774, Rps15a-ps7, Aloxe3, Cdk15, Sgo1, Gm12418, Ticrr, Cd300ld4, Zfp783, Gm7027, Ckap2, Gm650,
Apc-ps1, Gm6793, Fbxo46, Marveld2, Tnfsf12, Insyn2b, Tekt2, Igkv5-39, Gm8112, Slc28a2b, Nlgn3, Sema3d, Syt9, Rrm2, Cit, Tmem116, Pcdh10, Gm15376, Gabre, Dnajb9, Pam16l, Plekhm3, Nipal3, Cdc14a, Mgarp,
C2cd4c, Zfp397, Lpar5, Tmem25, Cip2a, Tnfsf8, Gm9311, Trib2, Gm5834, Hfe, Ighv6-6, Hmmr, 1700001K19Rik, Liph, Ildr1, Reps2, Gm9956, Ddc, Rrm1, Slc17a8, Ikzf4, Pcdhga11, Gm14849, C5ar2, Prim1,
Mospd3, Gm10548, Pimreg, Adora3, Tacc3, Mpp4, Iqgap3, Cenpk, Taf8, Dlgap5, Tpx2, Ctnna2, Arpp21, Mcm10, Csnk2a1-ps3, Krt26, Ccnf, Acsbg2, Btg3, Ube2c, Rgs10, Gm4924, Gm28557, Susd4, Rad54l,
Kdm2b, Cenpn, Xlr4b, Galnt14, Adh6-ps1, Gm9920, Stk35, BC055324, Gm13378, Mis18bp1, Itgb2l, Ncoa3, Slc4a1, Cep57l1, Fancd2, Enox1, RP23-434H18.4, Kif15, Dclre1a, Pih1d2, 4930562C15Rik, Usp11, Gm21742, Pim2, Gm5891,
Gm6123, Gm5380, Gm37317, Gemin8, Ect2, Dnah6, Cd247, Pgm2l1, Rfc5, Grin3b, Fam161b, Nuak2, Spc24, Bambi-ps1, Ncaph, Atg4c, Lrp2bp, Ighv6-3, Cenpa, Mfap2, Xkr5, Skint3, Bend7, RP23-121M22.6, Padi2,
Zfp53, Katnal2, Trpc7, Gm2310, Trim5, Efcab14, Ston1, Atp1a4, Cdh4, Zc3h6, Ctrc, Zscan22, Igkv1-135, Pole, Btbd18, Fam227a, Zfp972, Rhbdd2, Slc25a42, Ndc80, Zfp846, Invs, Ociad2, Psen1, Tns4,
Plscr2, Gm13477, Gm6745, Gm12346, Cyp11b1, Cnr2, Foxm1, Atad5, Cfap53, Lrrc71, Gm20637, Cyp2c23, Ppp1r10, Cenpq, Piwil4, Vsig4, Gm6644, H2bc4, Pagr1b, Espl1, Mef2c, Fancg, Tifab, Gm11444, Dlx1

Down-regulated or lower (250):
Marchf9, Myh1, Pfn2, Ppp1r3e, Il17d, Cfap157, Map1lc3a, Ldlr, Or5m11d-ps1, Lap3, Pls1, Sac3d1, Gale, Yy1, Cltb, Ighm, Zfp786, Gm6451, Pgam2, Mup13, Ttn, Mri1, Upp1, Tfb1m, Abhd11,
Eif2b3, Fjx1, Atp2a1, Strip2, Mogat2, Cisd3, Utp18, Myh2, Rab24, Ndufb10, Chchd4, Ndufs4, Trim46, Tnnc2, Ssx2ip, Wdr18, Prkag3, Ubb-ps, Smarcd3, Tnnt3, Ctnna3, Rab42, Scx, Nat9, Myh7,
Snrpn, Nek11, Mup16, Tmem121, Ifnz, Trpm6, Fbxo47, Acss2, Itgb1bp2, R3hcc1, Pex14, Derl3, Hsd17b14, Obscn, Zfp428, Lemd3, Nicol1, Drap1, Pitx1, Igkv4-70, Kbtbd12, Lipt2, Ighv3-6, Uqcr11, Urb1,
Lrfn1, Comt, Ap1ar, 1110065P20Rik, Ighv11-2, Nsun2, 2810047C21Rik1, Hgh1, Tmem177, Cenpw, Tatdn2, D430041D05Rik, Scn4b, Bbs12, Ndufa5, Atp5me, Dmrt2, 4930426L09Rik, Atp5po, Bhmt2, Gm9913, Surf1, GM42688, Gm3883, Neb,
Smyd1, Ppa2, Igkv10-96, Ftl1-ps1, B3galt4, Actn2, Zfp708, Fdx2, Frat2, Pygm, Ugt1a6b, Rtca, Rae1, Cadm2, Gm10306, Hyal2, Gadd45gip1, Pard3, Evc2, Ache, Kansl2, Bmp2, Dhrsx, Gm14308, Taldo1,
Cox5b, Fancf, Gm10642, Coa6, Cpne8, Igkv6-17, Ppp2r2c, Atp5mc3, Armcx1, Oxld1, Igfbp3, Txnrd3, Mmadhc, Gpt, Asb2, Acly, Gm26558, Gm17082, Gm19426, Ifi27l2a, Ndufb3, Plekhh3, Bccip, Ighv1-34, Shisa8,
Krt76, Naa30, Fn3k, Fh1, Slc20a1, Tceal3, Bcl7c, Pet100, Mylpf, Phospho1, RP23-414I24.11, Gm10053, Zfp593, Bloc1s4, Pdhb, Nbn, Hsd17b8, Gm8506, Gm14400, Opa3, Ccl19-ps4, Tfr2, Aldoa, Cdk5r1, Jph2,
Pard6a, Acta1, Tsr2, Gstp2, Uqcrh, Pcgf5, Nlrp5-ps, Mybpc2, Zfp551, 2310034G01Rik, Bag1, Gm10638, Spata31f1a, Zfp771, Fam110d, Tars3, Angptl1, Dmac2l, Ndufa12, Actg2, Mipep, Cyp51, Svip, Gpr151, Pgrmc2,
Mrpl58, 1810049J17Rik, Pgls, Eno3, B3galt6, Moxd1, Smok4a, Garem1, Pam16, Igkv6-25, Tent5b, Apol9b, Gm21992, Actn3, Ccdc24, Myl1, Hoxd8, Thumpd1, Fcor, Hspa9, Fkbp4, Ecsit, Des, Ckm, Gm44821,
H2aj, Asf1a, Afg2a, Cavin3, Ighv1-9, Colec11, Ccdc69, Stoml3, Gapdh-ps16, Gpd2, Vat1l, Hyi, Wrnip1, Ndufa10, Rad23a, Ncbp2as2, Cyb561, Dnajc27, Gm13408, Ndufs8, Acot3, Ighg2b, Stum, Plcd1, Sars2
